# Verteporfin_SNU-423

Organism: Homo sapiens
Source: Harmonizome dataset Tahoe Therapeutics Tahoe 100M Perturbation Atlas
Set type: drug perturbation
Association: gene-drug perturbation associations by differential expression of gene following drug perturbation
Measurement: gene expression by RNA-seq

Verteporfin perturbation in SNU-423 cell line (Tahoe Therapeutics)

Increased expression (100):
- HSP90AB1 (heat shock protein 90 alpha family class B member 1)
- NAMPT (nicotinamide phosphoribosyltransferase)
- MYH9 (myosin heavy chain 9)
- FN1 (fibronectin 1)
- SERPINE1 (serpin family E member 1)
- DCBLD2 (discoidin, CUB and LCCL domain containing 2)
- VIM (vimentin)
- ITGB1 (integrin subunit beta 1)
- SPARC (secreted protein acidic and cysteine rich)
- MSN (moesin)
- RPS6 (ribosomal protein S6)
- EGR1 (early growth response 1)
- MKI67 (marker of proliferation Ki-67)
- CD44 (CD44 molecule (IN blood group))
- EEF2 (eukaryotic translation elongation factor 2)
- CENPF (centromere protein F)
- TOP2A (DNA topoisomerase II alpha)
- STAT1 (signal transducer and activator of transcription 1)
- UGCG (UDP-glucose ceramide glucosyltransferase)
- NFKBIZ (NFKB inhibitor zeta)
- NPM1 (nucleophosmin 1)
- PTMA (prothymosin alpha)
- EEF1A1 (eukaryotic translation elongation factor 1 alpha 1)
- PABPC1 (poly(A) binding protein cytoplasmic 1)
- KLF6 (KLF transcription factor 6)
- TPM4 (tropomyosin 4)
- VMP1 (vacuole membrane protein 1)
- HIF1A (hypoxia inducible factor 1 subunit alpha)
- AKAP12 (A-kinase anchoring protein 12)
- JUN (Jun proto-oncogene, AP-1 transcription factor subunit)
- ELL2 (elongation factor for RNA polymerase II 2)
- P4HB (prolyl 4-hydroxylase subunit beta)
- RPS12 (ribosomal protein S12)
- RTN4 (reticulon 4)
- SOD2 (superoxide dismutase 2)
- FTH1 (ferritin heavy chain 1)
- YBX1 (Y-box binding protein 1)
- ICAM1 (intercellular adhesion molecule 1)
- IER2 (immediate early response 2)
- LDHA (lactate dehydrogenase A)
- TPM3 (tropomyosin 3)
- HLA-E (major histocompatibility complex, class I, E)
- HSP90AA1 (heat shock protein 90 alpha family class A member 1)
- DSTN (destrin, actin depolymerizing factor)
- HNRNPA1 (heterogeneous nuclear ribonucleoprotein A1)
- HLA-B (major histocompatibility complex, class I, B)
- CCNL1 (cyclin L1)
- NUCKS1 (nuclear casein kinase and cyclin dependent kinase substrate 1)
- ARRDC3 (arrestin domain containing 3)
- ANLN (anillin, actin binding protein)
- YWHAZ (tyrosine 3-monooxygenase/tryptophan 5-monooxygenase activation protein zeta)
- SRRM2 (serine/arginine repetitive matrix 2)
- STC1 (stanniocalcin 1)
- PCBP2 (poly(rC) binding protein 2)
- TM9SF3 (transmembrane 9 superfamily member 3)
- EZR (ezrin)
- YWHAE (tyrosine 3-monooxygenase/tryptophan 5-monooxygenase activation protein epsilon)
- GOLGA4 (golgin A4)
- LAMP2 (lysosome associated membrane protein 2)
- TNIP1 (TNFAIP3 interacting protein 1)
- NONO (non-POU domain containing octamer binding)
- TNNC1 (troponin C1, slow skeletal and cardiac type)
- LIMA1 (LIM domain and actin binding 1)
- SNX3 (sorting nexin 3)
- BNIP3 (BCL2 interacting protein 3)
- EEF1G (eukaryotic translation elongation factor 1 gamma)
- SDC4 (syndecan 4)
- CKAP5 (cytoskeleton associated protein 5)
- CALM2 (calmodulin 2)
- SPTBN1 (spectrin beta, non-erythrocytic 1)
- HMGA1 (high mobility group AT-hook 1)
- MARCKS (myristoylated alanine rich protein kinase C substrate)
- IPO7 (importin 7)
- RB1CC1 (RB1 inducible coiled-coil 1)
- KTN1 (kinectin 1)
- TXNRD1 (thioredoxin reductase 1)
- SET (SET nuclear proto-oncogene)
- RPL26 (ribosomal protein L26)
- BCLAF1 (BCL2 associated transcription factor 1)
- RSRC2 (arginine and serine rich coiled-coil 2)
- RPS2 (ribosomal protein S2)
- WEE1 (WEE1 G2 checkpoint kinase)
- ACTN1 (actinin alpha 1)
- CALD1 (caldesmon 1)
- RPL23 (ribosomal protein L23)
- TMF1 (TATA element modulatory factor 1)
- OPTN (optineurin)
- DUSP5 (dual specificity phosphatase 5)
- TPX2 (TPX2 microtubule nucleation factor)
- ERRFI1 (ERBB receptor feedback inhibitor 1)
- EIF1 (eukaryotic translation initiation factor 1)
- LCORL (ligand dependent nuclear receptor corepressor like)
- RPL17-C18orf32 (RPL17-C18orf32 readthrough)
- SFTPA2 (surfactant protein A2)
- HSPD1 (heat shock protein family D (Hsp60) member 1)
- MATR3 (matrin 3)
- SPAG9 (sperm associated antigen 9)
- ARF4 (ARF GTPase 4)
- FLNA (filamin A)
- CENPE (centromere protein E)

Decreased expression (100):
PDE10A, IQCJ-SCHIP1, GLIS3, AGAP1, IMMP2L, KCNMA1, MAGI2, TANC2, TRIO, SDK1, DIAPH2, CADM1, FNDC3B, HMGA2, EXT1, NHS, CDH13, GRIN2A, ATXN1, SMYD3, IER3, UBE2E2, ZFAND3, TNS3, ZSWIM6,
RAD51B, INTS6, FRMD4A, RBMS3, COL5A1, PGK1, PTPRK, ZCCHC7, GAPDH, EFNA5, TPT1, KYNU, ZMYND8, AKT3, TMSB10, PHF21A, TMEM132D, PRELID2, BNC2, SIPA1L1, RAI14, RUNX1, BICC1, PRKCA, SLC35F3,
DLG1, IGF2BP2, MBD5, ARID1B, GBE1, FMNL2, TBC1D22A, PFKFB4, SLC8A1, NCKAP5, PLOD2, COL6A3, FBXL7, ABCA1, AFF3, HERC4, EGFR, SPOCK1, WSB1, MYCBP2, RNF213, ADAM12, DENND1A, ZNF638, MAML2,
AUTS2, ASAP1, ZHX2, AHNAK, EPAS1, KDM4C, SUPT3H, PRR16, PSD3, BACE2, SOX5, IGFBP3, P4HA1, ARFGEF3, PAPPA, LPP, KMT2C, CASK, SMAD3, FRMPD4, RAB7A, ROBO1, JARID2, CUX1, MMP12
